Set: Citalopram (hydrobromide)_NCI-H2347
Species: Homo sapiens
Database: Harmonizome dataset Tahoe Therapeutics Tahoe 100M Perturbation Atlas
Description: Citalopram (hydrobromide) perturbation in NCI-H2347 cell line (Tahoe Therapeutics)
Set type: drug perturbation
Association: gene-drug perturbation associations by differential expression of gene following drug perturbation
Measurement: gene expression by RNA-seq

Increased expression (100):
- NDRG1 (N-myc downstream regulated 1)
- FN1 (fibronectin 1)
- RACK1 (receptor for activated C kinase 1)
- GRB10 (growth factor receptor bound protein 10)
- MYH9 (myosin heavy chain 9)
- UBA6 (ubiquitin like modifier activating enzyme 6)
- EEF2 (eukaryotic translation elongation factor 2)
- HSP90AB1 (heat shock protein 90 alpha family class B member 1)
- FNDC3B (fibronectin type III domain containing 3B)
- IGFBP3 (insulin like growth factor binding protein 3)
- GPRC5A (G protein-coupled receptor class C group 5 member A)
- ERO1A (endoplasmic reticulum oxidoreductase 1 alpha)
- PTK2 (protein tyrosine kinase 2)
- GBE1 (1,4-alpha-glucan branching enzyme 1)
- TPM3 (tropomyosin 3)
- VEGFA (vascular endothelial growth factor A)
- PPARD (peroxisome proliferator activated receptor delta)
- RBPJ (recombination signal binding protein for immunoglobulin kappa J region)
- TSC22D2 (TSC22 domain family member 2)
- APLP2 (amyloid beta precursor like protein 2)
- PABPC1 (poly(A) binding protein cytoplasmic 1)
- ARRDC3 (arrestin domain containing 3)
- HNRNPA2B1 (heterogeneous nuclear ribonucleoprotein A2/B1)
- TMF1 (TATA element modulatory factor 1)
- PLEC (plectin)
- MSN (moesin)
- MYO5B (myosin VB)
- PRRC2C (proline rich coiled-coil 2C)
- NUP58 (nucleoporin 58)
- HNRNPC (heterogeneous nuclear ribonucleoprotein C)
- ADAM9 (ADAM metallopeptidase domain 9)
- RCOR1 (REST corepressor 1)
- ITGA2 (integrin subunit alpha 2)
- FHIP1A (FHF complex subunit HOOK interacting protein 1A)
- CCNL1 (cyclin L1)
- TRIO (trio Rho guanine nucleotide exchange factor)
- RPL3 (ribosomal protein L3)
- BNIP3L (BCL2 interacting protein 3 like)
- FTH1 (ferritin heavy chain 1)
- HNRNPA1 (heterogeneous nuclear ribonucleoprotein A1)
- FLNA (filamin A)
- PCBP2 (poly(rC) binding protein 2)
- FAM3C (FAM3 metabolism regulating signaling molecule C)
- SAMD4A (sterile alpha motif domain containing 4A)
- NAV2 (neuron navigator 2)
- MAL2 (mal, T cell differentiation protein 2)
- NPTN (neuroplastin)
- KMT2E (lysine methyltransferase 2E (inactive))
- ITCH (itchy E3 ubiquitin protein ligase)
- HSPA8 (heat shock protein family A (Hsp70) member 8)
- LAMB3 (laminin subunit beta 3)
- DUSP10 (dual specificity phosphatase 10)
- MACF1 (microtubule actin crosslinking factor 1)
- KDM6A (lysine demethylase 6A)
- EEF1A1 (eukaryotic translation elongation factor 1 alpha 1)
- MAP4K4 (mitogen-activated protein kinase kinase kinase kinase 4)
- RHOA (ras homolog family member A)
- HDGF (heparin binding growth factor)
- CALR (calreticulin)
- ZNF148 (zinc finger protein 148)
- MYO6 (myosin VI)
- MBOAT2 (membrane bound glycerophospholipid O-acyltransferase 2)
- CPNE8 (copine 8)
- RPS12 (ribosomal protein S12)
- MIER1 (MIER1 transcriptional regulator)
- SREK1 (splicing regulatory glutamic acid and lysine rich protein 1)
- SMAD3 (SMAD family member 3)
- SLC2A1 (solute carrier family 2 member 1)
- KTN1 (kinectin 1)
- MKRN1 (makorin ring finger protein 1)
- PAPOLA (poly(A) polymerase alpha)
- CLIP4 (CAP-Gly domain containing linker protein family member 4)
- YBX1 (Y-box binding protein 1)
- TFG (trafficking from ER to golgi regulator)
- DTNA (dystrobrevin alpha)
- AKAP9 (A-kinase anchoring protein 9)
- POTEF (POTE ankyrin domain family member F)
- ITGB1 (integrin subunit beta 1)
- RNF145 (ring finger protein 145)
- NRIP1 (nuclear receptor interacting protein 1)
- FAM13A (family with sequence similarity 13 member A)
- DCBLD2 (discoidin, CUB and LCCL domain containing 2)
- PCM1 (pericentriolar material 1)
- SPAG9 (sperm associated antigen 9)
- MDM2 (MDM2 proto-oncogene)
- FXR1 (FMR1 autosomal homolog 1)
- TMBIM6 (transmembrane BAX inhibitor motif containing 6)
- PPP1R15A (protein phosphatase 1 regulatory subunit 15A)
- CSNK1A1 (casein kinase 1 alpha 1)
- AHDC1 (AT-hook DNA binding motif containing 1)
- HUWE1 (HECT, UBA and WWE domain containing E3 ubiquitin protein ligase 1)
- MEF2A (myocyte enhancer factor 2A)
- NCEH1 (neutral cholesterol ester hydrolase 1)
- TNIP1 (TNFAIP3 interacting protein 1)
- KMT2C (lysine methyltransferase 2C)
- ZFC3H1 (zinc finger C3H1-type containing)
- CD109 (CD109 molecule)
- ERBIN (erbb2 interacting protein)
- TXNRD1 (thioredoxin reductase 1)
- MCTP2 (multiple C2 and transmembrane domain containing 2)

Decreased expression (100):
- HSPA5 (heat shock protein family A (Hsp70) member 5)
- GAPDH (glyceraldehyde-3-phosphate dehydrogenase)
- ACTG1 (actin gamma 1)
- TMSB10 (thymosin beta 10)
- TPT1 (tumor protein, translationally-controlled 1)
- HSP90B1 (heat shock protein 90 beta family member 1)
- MT2A (metallothionein 2A)
- S100A10 (S100 calcium binding protein A10)
- AHNAK (AHNAK nucleoprotein)
- ANXA2 (annexin A2)
- CCND1 (cyclin D1)
- TM4SF1 (transmembrane 4 L six family member 1)
- RPL34 (ribosomal protein L34)
- CD55 (CD55 molecule (Cromer blood group))
- RAD21 (RAD21 cohesin complex component)
- WSB1 (WD repeat and SOCS box containing 1)
- SDC4 (syndecan 4)
- SQSTM1 (sequestosome 1)
- S100A6 (S100 calcium binding protein A6)
- PTMA (prothymosin alpha)
- ZSWIM6 (zinc finger SWIM-type containing 6)
- RPS24 (ribosomal protein S24)
- ARF1 (ARF GTPase 1)
- ARL6IP1 (ARL6 interacting reticulophagy regulator 1)
- GNAS (GNAS complex locus)
- CANX (calnexin)
- TMEM263 (transmembrane protein 263)
- RPLP1 (ribosomal protein lateral stalk subunit P1)
- RPS23 (ribosomal protein S23)
- RPL35A (ribosomal protein L35a)
- NAMPT (nicotinamide phosphoribosyltransferase)
- CCNI (cyclin I)
- RPS29 (ribosomal protein S29)
- ERRFI1 (ERBB receptor feedback inhibitor 1)
- SLC38A1 (solute carrier family 38 member 1)
- RPLP0 (ribosomal protein lateral stalk subunit P0)
- NPC2 (NPC intracellular cholesterol transporter 2)
- PARP14 (poly(ADP-ribose) polymerase family member 14)
- RPS27A (ribosomal protein S27a)
- RPLP2 (ribosomal protein lateral stalk subunit P2)
- HIF1A (hypoxia inducible factor 1 subunit alpha)
- RPL32 (ribosomal protein L32)
- IFI6 (interferon alpha inducible protein 6)
- YWHAZ (tyrosine 3-monooxygenase/tryptophan 5-monooxygenase activation protein zeta)
- CRABP2 (cellular retinoic acid binding protein 2)
- DSG2 (desmoglein 2)
- BIRC3 (baculoviral IAP repeat containing 3)
- RPS21 (ribosomal protein S21)
- PLAU (plasminogen activator, urokinase)
- KRT7 (keratin 7)
- KRT8 (keratin 8)
- HMGB2 (high mobility group box 2)
- BHLHE40 (basic helix-loop-helix family member e40)
- EPS8 (EGFR pathway substrate 8, signaling adaptor)
- RPS16 (ribosomal protein S16)
- MYL12A (myosin light chain 12A)
- RPS6 (ribosomal protein S6)
- FKBP5 (FKBP prolyl isomerase 5)
- RPS8 (ribosomal protein S8)
- RPL6 (ribosomal protein L6)
- RAB1A (RAB1A, member RAS oncogene family)
- COPB2 (coat protein complex I subunit beta 2)
- NEDD4L (NEDD4 like E3 ubiquitin protein ligase)
- RPS13 (ribosomal protein S13)
- RPL8 (ribosomal protein L8)
- H1-0 (H1.0 linker histone)
- KDM3A (lysine demethylase 3A)
- RPS14 (ribosomal protein S14)
- COPB1 (coat protein complex I subunit beta 1)
- RPL28 (ribosomal protein L28)
- IER3 (immediate early response 3)
- SSBP2 (single stranded DNA binding protein 2)
- LMO7 (LIM domain 7)
- RPS19 (ribosomal protein S19)
- AP3B1 (adaptor related protein complex 3 subunit beta 1)
- RRBP1 (ribosome binding protein 1)
- RPL9 (ribosomal protein L9)
- SLC25A36 (solute carrier family 25 member 36)
- GNB1 (G protein subunit beta 1)
- TOP1 (DNA topoisomerase I)
- RPS5 (ribosomal protein S5)
- HMGB1 (high mobility group box 1)
- FCHO2 (FCH and mu domain containing endocytic adaptor 2)
- IFI27 (interferon alpha inducible protein 27)
- CALM1 (calmodulin 1)
- EIF1 (eukaryotic translation initiation factor 1)
- EGR1 (early growth response 1)
- EREG (epiregulin)
- TFRC (transferrin receptor)
- NDFIP1 (Nedd4 family interacting protein 1)
- CALM2 (calmodulin 2)
- RPL38 (ribosomal protein L38)
- UGDH (UDP-glucose 6-dehydrogenase)
- MDK (midkine)
- KLF6 (KLF transcription factor 6)
- HSPB1 (heat shock protein family B (small) member 1)
- MUC20 (mucin 20, cell surface associated)
- NIPBL (NIPBL cohesin loading factor)
- LMNA (lamin A/C)
- TMSB4X (thymosin beta 4 X-linked)
